# BRD-A06390036_HYDROQUINIDINE_A375_6.0_h_10.0_um

Organism: Homo sapiens
Source: Harmonizome dataset LINCS L1000 CMAP Signatures of Differentially Expressed Genes for Small Molecules
Set type: small molecule perturbation
Association: gene-small molecule associations by differential expression of gene following small molecule perturbation
Measurement: gene expression by L1000 assay

Increased expression (30):
HOXC6, TFPI, HBB, MAFB, CXCL14, MPO, HSPA1A, 1060P11.3, CPT1A, HSPA2, SLC4A4, TCIM, ABAT, FABP5, PLA2G2A, LOC100505650, CYP1B1, PLIN2, PGD, CFI, ADM, SCG5, HMOX1, GMDS, ACTN1,
NEAT1, VAV3, PLBD1, SLC27A3, GLDC

Decreased expression (23):
AMIGO2, ARHGAP29, CRK, DNTTIP2, GALNT6, GUSBP11, IGHM, IGKC, IGKV1-5, IGKV4-1, IGLV2-23, IGLV3-19, MBP, MICAL2, MMP12, MZB1, PAFAH1B1, PID1, PLCB3, RNASE1, S100A8, TFAP2A, YWHAE
